Organism: Mus musculus
Source: Enrichr library HDSigDB Mouse 2021
Set type: gene signatures collected for Huntington's disease research
Resource: https://www.hdinhd.org/

Genes (202):
Abcg4, Acan, Adarb1, Adi1, Aldh7a1, Amer2, Ankrd29, Ap4m1, Apba1, Arhgap26, Asah2, Asph, Atxn2, Atxn2l, Bace1, Bcat2, Bco2, Cabp1, Cacna2d1, Ccser2, Cdkn1b, Cep250, Cep85, Cfap69, Clasp2,
Clmp, Cnbd2, Cryab, Cyb5d2, Cyp2s1, Daam2, Dact3, Dbndd2, Dctn4, Diras1, Dlk1, Dmp1, Drc12, Drd2, Dtx4, E2f6, Edil3, Eif2ak4, Elavl1, En1, Epb41l1, Epop, Ercc2, Esco1, Extl1,
Fam107a, Fbln2, Fkrp, Fmn1, Gabrb2, Gabrg3, Galc, Gatm, Gria2, Gstcd, Hapln1, Hapln4, Haus2, Higd1c, Hipk2, Hjurp, Hmbox1, Hrh3, Hspa1a, Hspa1b, Igf1r, Ilrun, Impact, Ina, Iqsec1,
Ivd, Jakmip1, Jmjd7, Kcna1, Kcnc3, Kcng4, Kdelr2, Kidins220, Kif5b, Klf13, Klk6, Kmt2e, Lats2, Ldb3, Lgi3, Lhfpl3, Lipa, Lsm11, Lynx1, Magi1, Map1a, Map2k7, Mapre1, Mark4, Mcoln1,
Mdfic2, Minar2, Mir100hg, Mospd3, Mtmr2, Mtx3, Myef2l, Nacc2, Nat8l, Ndel1, Nfic, Nhsl1, Norad, Nosip, Nptx2, Nrxn2, Nsd1, Nup62, Nxpe4, Opa3, Pacsin1, Pak6, Pan3, Panx2, Paqr4,
Pcdh17, Pcdhb18, Pcyox1l, Pdgfd, Pdia3, Pdk4, Pfpl, Pglyrp1, Pi4k2a, Pisd, Pitpnc1, Pkd2l1, Pla2g4b, Plbd2, Plin4, Plpp6, Pmepa1, Pnma2, Pofut1, Polr2a, Ppip5k1, Ppp1cb, Ppp5c, Prr18, Psmd6,
Ptar1, Ptov1, Pts, Qpctl, Rab37, Rapgef4, Rasd2, Rassf2, Rec8, Rgl1, Riok3, Rnase4, Rps9, Sc5d, Scn2b, Scn4b, Scn8a, Scrt1, Sdc4, Sema6b, Serinc3, Sfrp5, Sfxn2, Sh2d5, Slc16a2,
Slc6a11, Smim3, Snx5, Sod3, Sorbs1, Spp1, Srpk2, Stard9, Syt2, Syt4, Tbx3, Thg1l, Tlcd3b, Tmem25, Tox2, Trmt6, Tsc22d1, Ubap1, Ubash3b, Upp2, Xdh, Xpo7, Zbtb16, Zc3h4, Zcchc3,
Zfand5, Zmynd8

Set: Genes Down-Regulated In Expression In Mesencephalon Of 6 Mon Ataxin-2 KO Spinocerebellar Ataxia 2 Mice GSE55177
Study: GSE55177
